linc1592 experiment 150
Mus musculus, LncRNA2Target, expression changes after lncRNA knockdown or overexpression

Genes that go up (5):
Slc13a1, Sftpc, Pcbp3, Gpatch2l, Kcnh4
